# CPC006 HT29 6H-azd8055-10.0

Organism: Homo sapiens
Source: Enrichr library LINCS L1000 Chem Pert
Set type: genes differentially expressed after treatment with a drug or compound
Resource: https://clue.io/

Up-regulated or higher (73):
- FADS3 (fatty acid desaturase 3)
- GNAI2 (G protein subunit alpha i2)
- DPT (dermatopontin)
- CACNA1D (calcium voltage-gated channel subunit alpha1 D)
- RAB27A (RAB27A, member RAS oncogene family)
- CLEC4A (C-type lectin domain family 4 member A)
- HCCS (holocytochrome c synthase)
- CALU (calumenin)
- CBLL1 (Cbl proto-oncogene like 1)
- DSTNP2 (DSTN pseudogene 2)
- BIRC2 (baculoviral IAP repeat containing 2)
- CACTIN (cactin, spliceosome C complex subunit)
- EI24 (EI24 autophagy associated transmembrane protein)
- EFR3B (EFR3 homolog B)
- CCKBR (cholecystokinin B receptor)
- AGK (acylglycerol kinase)
- ETV2 (ETS variant transcription factor 2)
- BIN3 (bridging integrator 3)
- VWA7 (von Willebrand factor A domain containing 7)
- CALCRL (calcitonin receptor like receptor)
- HERC5 (HECT and RLD domain containing E3 ubiquitin protein ligase 5)
- CAPN1 (calpain 1)
- IDUA (alpha-L-iduronidase)
- ARHGEF5 (Rho guanine nucleotide exchange factor 5)
- CCHCR1 (coiled-coil alpha-helical rod protein 1)
- ANKMY1 (ankyrin repeat and MYND domain containing 1)
- CCT6A (chaperonin containing TCP1 subunit 6A)
- DHRS12 (dehydrogenase/reductase 12)
- C2orf72 (chromosome 2 open reading frame 72)
- APOC4 (apolipoprotein C4)
- CRH (corticotropin releasing hormone)
- CACNG5 (calcium voltage-gated channel auxiliary subunit gamma 5)
- GREM2 (gremlin 2, DAN family BMP antagonist)
- DST (dystonin)
- GTF2H3 (general transcription factor IIH subunit 3)
- PEX5L (peroxisomal biogenesis factor 5 like)
- C2orf68 (chromosome 2 open reading frame 68)
- DNAH6 (dynein axonemal heavy chain 6)
- CYTH2 (cytohesin 2)
- ASGR2 (asialoglycoprotein receptor 2)
- PPIA (peptidylprolyl isomerase A)
- CALD1 (caldesmon 1)
- SMC1A (structural maintenance of chromosomes 1A)
- NPAS1 (neuronal PAS domain protein 1)
- BRCA2 (BRCA2 DNA repair associated)
- FADS2 (fatty acid desaturase 2)
- PROS1 (protein S)
- APOD (apolipoprotein D)
- HK1 (hexokinase 1)
- FAM182B (family with sequence similarity 182 member B)
- CCNA2 (cyclin A2)
- MLEC (malectin)
- SPAG7 (sperm associated antigen 7)
- VAV3 (vav guanine nucleotide exchange factor 3)
- DRD1 (dopamine receptor D1)
- FAM53C (family with sequence similarity 53 member C)
- ELK1 (ETS transcription factor ELK1)
- OXA1L (OXA1L mitochondrial inner membrane insertase)
- ATP2C1 (ATPase secretory pathway Ca2+ transporting 1)
- NUCB2 (nucleobindin 2)
- GATA1 (GATA binding protein 1)
- PDLIM2 (PDZ and LIM domain 2)
- HIGD1B (HIG1 hypoxia inducible domain family member 1B)
- DUSP22 (dual specificity phosphatase 22)
- EDA (ectodysplasin A)
- CAPN10 (calpain 10)
- DENR (density regulated re-initiation and release factor)
- STK10 (serine/threonine kinase 10)
- EBP (EBP cholestenol delta-isomerase)
- PAGR1 (PAXIP1 associated glutamate rich protein 1)
- GSDME (gasdermin E)
- ULK2 (unc-51 like autophagy activating kinase 2)
- HTRA2 (HtrA serine peptidase 2)

Down-regulated or lower (57):
URI1, AGFG2, AURKA, LINC01565, FOXO1, CSRP2, AIF1, COBLL1, NREP, CEP290, BBIP1, MSH6, ITGA2B, ITGB4, GABRE, EED, ZNF10, PSMG1, TNIP1, HLA-DRA, CALB1, EIF2B2, DTNA, ARHGAP29, ARSJ,
YWHAE, PRPF18, AGFG1, SH3BP5, MYO1F, ABHD2, HAVCR1, NRAS, DICER1, GRIA3, AIRE, NOS3, LPGAT1, NCK2, ZBTB3, GAD1, GBP1, FKBP4, NIPSNAP2, CHMP6, APBA2, COL6A1, AIP, FTCD, DRC4,
DYNC1I1, DPP6, GART, AASS, GGTLC2, ITFG2, HHLA1
